BRD-K05104363_PD-184352_HEPG2_24_h_0.04_um
Homo sapiens, Harmonizome dataset LINCS L1000 CMAP Signatures of Differentially Expressed Genes for Small Molecules

Set type: small molecule perturbation
Association: gene-small molecule associations by differential expression of gene following small molecule perturbation
Measurement: gene expression by L1000 assay

Increased expression (63):
- 1060P11.3
- ACAA1 (acetyl-CoA acyltransferase 1)
- ACKR3 (atypical chemokine receptor 3)
- ACSL1 (acyl-CoA synthetase long chain family member 1)
- AKR1C1 (aldo-keto reductase family 1 member C1)
- AKR1C2 (aldo-keto reductase family 1 member C2)
- ALDH3A2 (aldehyde dehydrogenase 3 family member A2)
- AUTS2 (activator of transcription and developmental regulator AUTS2)
- BEX3 (brain expressed X-linked 3)
- C5 (complement C5)
- CAT (catalase)
- CCNG2 (cyclin G2)
- CDH1 (cadherin 1)
- CEBPA (CCAAT enhancer binding protein alpha)
- CES1 (carboxylesterase 1)
- CPS1 (carbamoyl-phosphate synthase 1)
- DEFB1 (defensin beta 1)
- ECHDC2 (enoyl-CoA hydratase domain containing 2)
- EFNA1 (ephrin A1)
- EPB41L4B (erythrocyte membrane protein band 4.1 like 4B)
- EPHX1 (epoxide hydrolase 1)
- ERBB2 (erb-b2 receptor tyrosine kinase 2)
- FADS2 (fatty acid desaturase 2)
- FGG (fibrinogen gamma chain)
- FTH1 (ferritin heavy chain 1)
- FZD5 (frizzled class receptor 5)
- GDPD5 (glycerophosphodiester phosphodiesterase domain containing 5)
- GSTA4 (glutathione S-transferase alpha 4)
- HLA-DQA1 (major histocompatibility complex, class II, DQ alpha 1)
- HMOX1 (heme oxygenase 1)
- HP (haptoglobin)
- HSDL2 (hydroxysteroid dehydrogenase like 2)
- IDH2 (isocitrate dehydrogenase (NADP(+)) 2)
- IGSF3 (immunoglobulin superfamily member 3)
- KDM5D (lysine demethylase 5D)
- KLHL9 (kelch like family member 9)
- LIMCH1 (LIM and calponin homology domains 1)
- LYST (lysosomal trafficking regulator)
- MLLT3 (MLLT3 super elongation complex subunit)
- NMRK1 (nicotinamide riboside kinase 1)
- NUPR1 (nuclear protein 1, transcriptional regulator)
- PBX3 (PBX homeobox 3)
- PDCD4 (programmed cell death 4)
- PDLIM1 (PDZ and LIM domain 1)
- PLEKHM1 (pleckstrin homology and RUN domain containing M1)
- PSMB8 (proteasome 20S subunit beta 8)
- PSMB9 (proteasome 20S subunit beta 9)
- SC5D (sterol-C5-desaturase)
- SELENOP (selenoprotein P)
- SERPINA1 (serpin family A member 1)
- SESN1 (sestrin 1)
- SETBP1 (SET binding protein 1)
- SH3BGRL (SH3 domain binding glutamate rich protein like)
- SIDT2 (SID1 transmembrane family member 2)
- SRD5A1 (steroid 5 alpha-reductase 1)
- SYNGR3 (synaptogyrin 3)
- TCTA (T cell leukemia translocation altered)
- TMT1A (thiol methyltransferase 1A)
- TNFSF10 (TNF superfamily member 10)
- TNS3 (tensin 3)
- TSKU (tsukushi, small leucine rich proteoglycan)
- TTC3 (tetratricopeptide repeat domain 3)
- YPEL5 (yippee like 5)

Decreased expression (83):
PLAT AGPAT5 SERPINE1 RRS1 SLIRP HSPH1 MALL DUSP5 TFPI MYCBP EIF1AX SPTBN1 SERPINB1 ADM INPP1 ITGB5 HMGA1 CEMIP LIMS1 DDX21 CRLF1 SLC25A32 COL3A1 SMURF2 FAT1
CCN1 IFRD2 EGR3 CCN2 BAG2 HES1 AMD1 BAZ1A TNFRSF12A FAM3C MAFF FABP5 DPY19L1 NT5E LXN ITGAE DUSP6 COL6A3 STK39 GCNT3 EBNA1BP2 SOX4 VCAN CYTL1 CEMIP2
CTPS1 ARHGAP29 TOP1 DKK1 POSTN APOD KRT18 IER3 EREG PHLDA2 IGF1 LIF EPHA2 ALDH1A3 CXCL8 ICAM1 FHL2 ALDOA GLRX PUS7 ELK3 FOSL1 TPM2 LAMP5 HOPX
TIMP1 COL1A1 BHLHE40 TM4SF1 ANXA1 ERG AKAP12 BOP1
